Organism: Homo sapiens
Source: ChEA3 benchmark signatures
Content: genes that change after knockdown of a transcription factor in a lymphoblastoid line

Genes (600):
ABCD3, ABHD15, ABTB1, ACACA, ACKR3, ACLY, ACO1, ACP4, ACSL3, ACSL5, ACSS2, ACTB, ADAM19, ADIPOR2, ADISSP, ADM, ADM2, ADORA2B, AGA, AHNAK, AIF1, AIMP2, AKAP13, AKAP19, ALDOA,
ALDOC, ALG14, ANG, ANGEL2, ANKRD22, ANKRD29, ANXA1, ANXA2, ANXA2R, ANXA5, AP1S2, AP2B1, AP2S1, APOBEC3H, ARHGAP19, ARL1, ARL8B, ARMCX3, ARPP19, ASS1, ATF4, ATOX1, ATP5ME, ATP6AP1, ATP6V0A1,
ATP6V1D, ATP8B4, ATXN1L, AURKA, BAD, BAIAP2L1, BCAT1, BCL2, BCL7A, BET1, BEX2, BHLHE41, BKGD, BLK, BMF, BRI3, BTLA, C12orf75, C15orf61, C1orf122, CARD8, CASP1, CAVIN3, CBR3, CBS,
CCDC171, CCDC92, CCL17, CCND2, CCNE1, CCNF, CCNQ, CCR10, CCSER2, CD151, CD1D, CD300A, CD38, CD46, CD69, CD79B, CD9, CDCA3, CDCA8, CDK4, CDK5RAP3, CDKN2A, CEBPB, CELF2, CENPE,
CENPI, CENPK, CENPQ, CEP55, CERT1, CGAS, CHAC1, CHCHD6, CHML, CHST7, CLCN7, CLECL1, CLIP3, CMPK2, CNN3, CNOT11, CNOT6, COA3, COL5A1, COPRS, CR2, CREBRF, CREG1, CRTC3, CRYM,
CSE1L, CT45A5, CTH, CTPS2, CTSB, CTSS, CTSW, CTXN1, CXCL14, CXCL8, CXCR3, CYB561D1, CYB5B, CYP4V2, CYREN, DBN1, DBNDD1, DDIT4, DENND5A, DHCR24, DHCR7, DHODH, DHPS, DHX32, DIPK1A,
DNAAF2, DNAJB11, DNAJC12, DNASE2, DOCK11, DOLPP1, DPP7, DSE, DUSP1, DUSP3, EBP, ECHDC2, EDEM1, EDF1, EDN1, EDNRB, EEF2K, EEIG1, EGR3, EIF1, EIF2AK3, EIF3J-DT, EIF4E3, EIF4EBP1, ELMO1,
ELP5, EML3, ENO2, ENPP2, EOMES, ESPNL, ETS2, ETV7, EVI2B, FADS1, FAF1, FAM111A, FAM120B, FAM120C, FAM133B, FAM167A, FAM174B, FANCE, FBXO32, FCMR, FDFT1, FDPS, FDX2, FECH, FFAR2,
FGF11, FGGY, FGL2, FGR, FIS1, FKBP9P1, FLRT3, FLT3LG, FNDC3A, FRAT2, FSCN1, FSTL3, FUT4, GABPB1, GALM, GAPDH, GARS1, GART, GAS2, GATM, GJB2, GNA15, GNPDA1, GNS, GOLGA8B,
GPAM, GPI, GPR137, GUCD1, GYPC, H1-2, H2AC20, H2AC6, H2AC8, H2AX, H2BC12, H2BC8, H3C8, H4C8, HADHA, HAUS8, HEPH, HEY2, HJURP, HMCES, HMGCS1, HMHB1, HNRNPDL, HROB, HS1BP3,
HS3ST1, HSD17B7, HSD17B7P2, HSPA4L, ID2, IDH1, IDI1, IFFO2, IFI44L, IFIT3, IFNA2, IFRD1, IFT38, IGFLR1, IGIP, IL17RB, IL18R1, IL1B, IL32, IMP4, INF2, INHBE, INSIG1, INTS6, IRAG2,
IRF5, IRS2, ITGB1BP1, ITGB2, ITGB5, ITPKB, IZUMO4, JAZF1, JMJD8, JTB, JUN, KATNB1, KCNMB1, KCTD5, KIF11, KIF14, KIF20A, KIF2C, KLF9, KLHDC2, KLHDC8B, KLHL13, KLK1, KLK4, KRT18,
LDLR, LDLRAD4, LEMD2, LGALS3, LHFPL2, LIMA1, LINC03040, LIPG, LMCD1, LOC729970, LPCAT4, LPP, LRP8, LRRC8B, LTA, LY6E, LYLDT1, MAF1, MAN1A2, MAP1LC3A, MAPKAPK3, MARCKSL1, MARF1, MAX, MBP,
MCM3, MCM6, MCOLN3, METTL1, MFHAS1, MGLL, MIER1, MIF4GD, MIR155HG, MMAB, MMD, MMP7, MPC2, MPI, MPPE1, MPZL1, MSMO1, MT1E, MVD, MVK, MX2, MYD88, MYLIP, MYO5C, N4BP2L2,
NABP1, NAXE, NCEH1, NDRG4, NEURL2, NEUROG2, NFATC2IP, NGRN, NICOL1, NLK, NLRP7, NR1D2, NR4A2, NRROS, NSDHL, NSMAF, NUP85, OCEL1, OPTN, OTUD6B, OXTR, P4HB, PADI4, PAN2, PAPSS2,
PCBP1, PCK2, PCMT1, PCNX1, PCYT2, PDCD4, PEPD, PFKFB3, PFKFB4, PGK1, PHGDH, PIGB, PIK3R6, PIM1, PITPNA, PITX1, PKM, PLA2G4C, PLAAT2, PLEKHA1, PLIN2, PLOD1, PLOD2, PLPBP, PLPP6,
PLSCR1, PMAIP1, PNKD, PNMA1, POGLUT3, POLR2C, POLR2E, POTEKP, PPP1R11, PPP1R15A, PPP2R1A, PPP3CA-DT, PRC1, PRDM1, PRDX6, PRKCB, PRNP, PRXL2A, PRXL2B, PSAT1, PSPH, PTCH1, PTGS2, PUF60, PURA,
PUSL1, QPRT, RAB11A, RAB11FIP1, RAB8B, RAD54B, RALA, RALGDS, RASGRP3, RASSF5, RBPMS2, RDH11, REC8, REEP5, REXO2, RGCC, RGS1, RGS16, RHEBL1, RHOBTB3, RIMOC1, RIMS2, RING1, RMDN1, RNASE6,
RNASET2, RNF144A, RNF145, RNF38, RRAGB, RRBP1, RTL8A, RTL8C, RTTN, S100A4, SACK1D, SARS1, SC5D, SCARB2, SCD, SCIN, SCNN1D, SCOC, SDC1, SEC62, SELENOW, SELL, SEMA7A, SERF2, SERTAD3,
SETDB2, SFXN1, SGK1, SGO1, SH2D3C, SH3TC1, SHMT2, SIRPA, SKP2, SLC10A7, SLC16A10, SLC16A3, SLC25A1, SLC25A4, SLC25A44, SLC26A6, SLC2A5, SLC33A2, SLC38A2, SLC39A14, SLC3A2, SLC44A1, SLC44A2, SLC6A9, SLCO2B1,
SLCO4C1, SMAD5, SMARCA2, SMG6, SNHG7, SNORA73B, SNORD16, SNTB1, SNX4, SP100, SPATA20, SPATA7, SPINT2, SPRED1, SPRY1, SQLE, SQSTM1, SRSF2, ST6GALNAC5, STARD13, STAT1, STING1, STX16, STX3, STX5,
TACC1, TAF5L, TALDO1, TAP1, TAPBPL, TBL1X, TBXAS1, TCEAL4, TFDP2, TGIF1, TIPARP, TM7SF2, TMED1, TMEM117, TMEM126B, TMEM170B, TMEM200A, TMEM60, TMEM8B, TMEM91, TMEM97, TMX1, TNFRSF11B, TNFRSF9, TOM1,
TOX2, TP53I13, TPK1, TPRG1, TPTE2, TRAPPC3, TRIQK, TSPAN17, TST, TTC32, TUBA1C, TUBB2B, TWSG1, UAP1L1, UBASH3B, UBE2L3, UBE2V1, UBE3A, UBXN1, UGCG, UNC13C, UPP1, URM1, VCL, VCPKMT,
VPS11, VPS13C, VPS28, WDR19, WDR83, WDSUB1, YEATS4, YIF1A, YPEL3, ZDHHC14, ZFC3H1, ZHX2, ZIK1, ZMYND11, ZNF140, ZNF16, ZNF189, ZNF213, ZNF45, ZNF503, ZNF593, ZNF691, ZNF823, ZSCAN2, ZXDB

Experiment: SREBF2
